Organism: Homo sapiens
Source: Enrichr library HDSigDB Human 2021
Set type: gene signatures collected for Huntington's disease research
Resource: https://www.hdinhd.org/

Genes (27):
ARHGDIB, C1QA, C3, CD53, CD74, CSF1R, CYBB, GIMAP5, HCLS1, HLA-DMA, HLA-DRA, HS3ST1, IER3, IRF8, ITGAM, ITGB2, KCTD12, LAPTM5, NCOA1, PTPRC, RNASET2, SAMSN1, SH3GLB1, SINHCAF, SLA,
TYROBP, UCP2

Gene set: Microglia (Type 1) Activation Gene Module From Cerebral Cortex PMID18849986
Study: PMID:18849986
